# Atac-Seq Ebf1-Ko Pax5-Ko Fl-Prob-Cells GSE92434 1

Organism: Mus musculus
Source: Enrichr library RNAseq Automatic GEO Signatures Mouse
Set type: genes differentially expressed between conditions of a GEO RNA-seq study

Up-regulated or higher (250):
Zbtb38, S100a4, P2ry14, Tsc22d1, Myo1f, Tbc1d2b, Havcr2, Otulinl, Ets2, Thy1, Ifitm1, Ubash3a, Zfp52, Lgals3bp, Fads3, Trgc2, Prepl, Syne1, Fes, Samsn1, Srgn, Plxnc1, Fcgr3, Dapp1, Cfap20dc,
Dnmt3b, Adcy6, Pik3r1, Tns1, F2r, Gli2, Cd33, Prdm5, Trbc1, Casp6, Sirpa, Ednra, Sox6, Lztfl1, Septin8, Dock5, Dok2, Scamp1, Satb1, Dsp, Zfp518b, Golm1, Mta3, Clec12a, Ano1,
Apobr, Myo18b, Klrd1, Emp1, Nfatc2, Bace1, Glis2, Tpm2, Capn5, Ern1, Fads6, Ahr, Tyrobp, Fnip2, Slc9a9, Dpcd, Osbpl3, Jchain, Nav1, Fndc10, Pmaip1, Zbtb16, Lhfpl2, Samhd1, Tm6sf1,
Gprin3, S100a11, Ncf1, Il18r1, Igf2r, Glipr1, Igf2, Gria2, Atp8b4, Ptpn3, Mycn, Bcl11b, Casp3, Prxl2c, Lrrk1, Flt3, Plec, Pira2, Pcyt1a, Hoxa10, Gng12, Plekha6, Nol4l, Ass1, Rinl,
Camk2a, Inava, Plekha7, Hoxa7, Pip4k2a, Spint2, Tnni1, Hoxa11, Saraf, Gm26992, Slc16a2, Gramd1b, Zfp422, Pdia5, Cd27, Espn, Sort1, Notch2, Bmp7, Setbp1, Mvb12b, Pira13, Arhgap9, Ptpn21, Ptprf,
Ptpre, Pitpnm1, Cd34, Ccr2, Enah, Ccdc40, Rnf213, Dock8, Nfam1, Itga8, Actn1, Ahnak, Ppm1h, Fmnl2, Emb, Dmrt3, Actr3b, Mn1, Cox6a2, Trio, Il12rb2, Cers6, Tmem154, Speg, Smad5,
Sting1, Slc16a10, Gria3, Lck, Lpar1, Sh2d1b1, Cd244a, Trgc1, Itgb7, Siae, Niban2, Iffo2, Cgas, Tspan2, Lrp1, Scart1, Flnb, Tacc2, Tcf7, Ctbp2, H6pd, Zfhx3, Sh3bp4, Slc49a4, Anpep,
Il18rap, Chdh, Fcer1g, Cdyl2, GM10800, Sytl3, Jup, Ctsl, Slfn8, Tox, Nynrin, Evi5, Morc1, Bahcc1, Fut8, Lat2, Gck, Leprotl1, Nrgn, Slc16a7, Ccdc187, Or6f2, Mcoln3, Gpr25, Chst11,
Rassf4, Wwc2, Abca2, Npc1, Adgrg3, Vps26b, Wipi1, Trac, Tet1, Slc22a3, Ifnar2, Ugcg, Pirb, Bcl2, GM10801, Runx2, Trim13, Gpr171, Marchf8, I830077J02Rik, Mpp7, Il4ra, Rnf130, Sv2a, Gm10693,
Ccr9, Ptprc, Iqgap2, Arap3, Sema4a, Adgrg5, Rtn4rl1, Slc25a23, Kdm5b, Cdh13, Bcl9l, Appl2, Med12l, Myo10, Itpk1, Hnrnpll, Cd47, Sec24d, Rab27a, Meis1, Trdc, Prkar2a, Mcoln2, Plek, Mrgpra9

Down-regulated or lower (250):
Cybb, Gpat3, Ebf1, Prkd2, Bcar3, Susd1, Armcx4, Impdh2-ps, Zfpm1, Pou2af1, Ttll11, Kcnq5, Gvin5, Gm12057, Ifit1bl1, Gm2a, Aff1, Asap1, Plxna2, Fam53b, Ccdc125, Vat1l, Tead1, Map7, Cd24a,
Lrrk2, C1galt1, Lhx2, Adam19, Mpp1, Ets1, Lipo3, Syne2, Ucp2, Cnrip1, Gldc, Ralgps2, Man1a, Zdhhc13, Sbf2, B3galt1, Cd53, Clgn, Mtor, Irag2, Btla, Cacna1b, Pcdh9, Stambpl1, Adgrl2,
Blnk, Trim30a, Erc1, Cplx2, Vpreb1a, Foxo1, Mybl1, Ifit2, Grb10, Rragd, Snn, Siglecg, Slamf7, Scd1, Ifi203, Lin28b, Dennd5b, 4930523C07Rik, Cd22, Pcmtd1, Sema6d, Lrrcc1, Chst3, Vpreb1b, Sbk1,
Vpreb3, Nrxn1, Akap12, E2f2, Zc3h12d, Cndp2, St3gal6, Gmfg, Tmem64, Cd19, Mzb1, Camk4, Hdac7, Gvin2, Aplp2, Cd79a, Trim5, Themis2, Sh3kbp1, Gvin-ps3, Otub2, Dst, Insm1, Ifi209, Chchd10,
Lipa, Pkp4, Eif4e3, Kdm5d, Txnrd3, Traf3ip2, Sgms1, Egfl6, Dpp4, Smim20, Acsbg1, Mndal, Septin10, Cd36, Nedd9, Inpp4b, Il5ra, Id3, Sh3bp5, Asap2, Syce2, Gvin1, Pik3c2b, Uaca, Ceacam1,
Fgd6, Ust, Acsf2, Phyh, Pcdhgc3, Bfsp2, Prkaa2, Igkv3-2, Eif2s3y, Niban3, Prep, Alpl, Pwwp3b, Lig4, Rrm2b, St8sia4, Gbp7, Pde2a, Plxna1, Klf12, Gbp3, Tmc7, Smarca4, Nucb2, Sdc4,
Apbb2, Tmem163, Thrb, Camk2d, Sae1, Igkc, Armcx3, Uchl1, Galnt14, Cd79b, Tle1, Hivep3, Ppm1e, Crhbp, Atp1b1, Rasgrp1, Gvin-ps6, Myh10, Entpd1, Foxc1, Cd84, Tnfrsf19, Ptgr1, Wdfy4, Scmh1,
Wls, Arpc5l, Chd7, B4galt4, Pkig, Akt3, Erg, Umod, Dntt, Dck, Pax5, Prkcb, Pfkfb3, Nkd2, Unc93b1, Uhrf2, Uty, Ikzf3, Map4k2, Bst1, Cecr2, Edaradd, Tmem255a, Cd55, Irf4,
Tifa, Dgka, Cask, Gng4, Filip1l, Pxk, Rd3l, Rapgef5, Gfra2, Bcl11a, Lxn, Ccdc88a, Strbp, Tnfrsf13c, Ltbp4, Pon2, Marcks, Ddx3y, Lgals9, Cyb5a, Sema5a, Mtss1, Zfp125, Amotl1, Mtcl1,
Rapgefl1, Lef1, Pgap1, Selenop, Sema7a, Mmrn1, Btg1, Zhx2, Pde8a, Mreg, Macir, Rbm12b1, Ctdspl, Gm266, Plxnb2, Kirrel1, Ehd2, Hook1, Igll1, Enpep, Lamb3, E2f7, Pcdh11x, Maged1, Mbnl3

Study: GSE92434
